Organism: Homo sapiens
Source: Enrichr library LINCS L1000 Chem Pert Consensus Sigs
Set type: genes differentially expressed after treatment with a drug or compound
Resource: https://maayanlab.cloud/sigcom-lincs/#/Download

Up-regulated or higher (245):
EXOC5 B4GAT1 HNRNPA0 DCK PSCA PTPRN2 DCLK1 PTN MYD88 SLC35E3 ZFP36L1 SRSF7 PDE3B ATP5PD CD4 SYNGR2 CREB1 SCG3 TLR4 COL6A1 USP13 LGALS3 OPHN1 CHGB YWHAZ
VAMP8 ARPC3 WIF1 PPP1R1A SLC2A3 KRT19 CITED2 EPHX1 PRNP GNAS FLI1 ENC1 HSPB6 ACAT2 RECQL ZW10 MED1 MS4A6A DNM1L GLUD2 LDOC1 APBB1IP SETBP1 FOXG1 CX3CL1
OLFM1 SCG5 ZNF91 CALR ANXA5 IGFBP1 RARRES1 LMNB1 TGFBR2 KCTD12 HSD17B2 DEPP1 USP9Y RCAN2 KDM5D PEG3 HK1 YBX1 BEX1 IFIT1 STK24 CMTM6 MT1F ZC2HC1A DEFB1
AP1S2 RRS1 TF E2F2 SLC25A14 NPY ELOVL2 VTI1B SORBS3 RNASET2 GCLM JPT1 PPIH LGI1 ADD3 PAK3 IL6ST GTF2H5 ZNF232 ARL6IP1 GASK1B ATP1A2 NSG2 AFP RELN
CAPZB FGL1 CCK PKIA PKM AP1S1 ASPH GLDC ZNF706 LYPLA1 CDO1 ERGIC3 COPS7A DUSP3 MMD MTA1 BLNK GPX1 RIPOR2 OAS2 LGALS3BP CORO2B SNAP25 VPS35 IGFBP5
CLDN10 GLRB LRRC17 CHEK2 ARHGDIB TNFRSF11B MT1E BANF1 GABRP HLF RGS4 STT3A IFITM2 GABRA2 SPINK1 MYT1L POLG2 PLAAT3 SDHAF3 KRT5 KRT7 PLK1 SLC2A4RG CASD1 AK4
RAP2A LYVE1 ADH5 ACTA2 LAMP5 CXADR FHL1 MSANTD2 PDIA3 LYN KCNJ16 INAVA HEXB CYP3A5 SERPINA7 YEATS4 IGFBP4 REEP5 NRP1 PRKAR2B CHMP4A GABRG2 PEBP1 MGP CYBA
EI24 RAB23 TMT1A IFI44L MANEA EPS8 SV2B DYNC1LI2 STMN2 MRPL18 CD9 AKR1B10 VSNL1 ZBTB38 LY6E CPVL MX2 MMP7 HNMT KCNJ2 MUC5AC HIPK3 IFITM3 PTGFR BICD1
TRAM1 FABP5 IL17RB PTX3 CUEDC1 ERP29 DCPS SRM NQO1 BBX SYT1 AHCY AK5 RAB5C HSBP1 SMURF2 PFKL TGIF1 FLRT3 CTSC GNA13 OAS1 AKR7A2 SPATS2L RAD54B
PEX11A CLIC1 HPCA CHORDC1 SAMHD1 EIF1AY MAB21L1 DKK1 TBX3 TM4SF1 PFN2 CNOT7 PTDSS1 CTSZ PROM1 RPS4Y1 ANO1 TRHDE NREP SELENOP

Down-regulated or lower (244):
ABCA12 ABCC1 ABCC10 ABCC4 ABCG1 ABLIM1 ACE2 ACKR3 ACO2 ACTC1 ADO ALCAM AMMECR1 ANGPTL2 ANOS1 ANXA3 AOC1 APOC1 AQP1 ARNT2 ATF3 BASP1 BCL11B BCL2A1 BEX3
C1QTNF3 CASP10 CASP7 CCL5 CCNB2 CD55 CD69 CDA CDKN1A CEACAM5 CEACAM6 CELSR1 CEMIP CHI3L1 CHST2 CIAO3 CLIC2 CLIC3 CLIC5 COL11A1 COL14A1 COMP CR2 CRAT CRISPLD2
CSRP2 CST1 CST7 DEFB4A DEPTOR DESI2 DHCR7 DNAJA3 DNAJB9 DNAJC1 DOCK9 DPYSL3 DSG3 DST DTL EDN3 EGR2 ELOVL5 ELP1 EPHB2 EPYC ERBIN FABP4 FBXW2 FERMT2
FOSB FOXO1 FSD1 FXYD3 FZD5 G0S2 GAL GALC GALNT7 GAS1 GBP1 GJA1 GMPR GNG12 GPC4 GPR161 GREM1 GZMA HBB HMGCS1 HMGCS2 HPGD HSD11B1 HSD17B6 HSDL2
HSPA6 HTATIP2 IDO1 IER5 IGHMBP2 IL15 IL20RA IL2RG IL32 INHBA INSIG1 ISG20 JUNB KANK1 KLK10 KLK11 KLK6 KLK8 LAMA4 LAMP3 LARP4 LCK LCN2 LDLR LEF1
LGALS8 LGR5 LRPPRC LY75 MALL MAP3K5 MAP4K4 MAP7 MATN2 MBOAT2 MGRN1 MICU2 MLLT3 MMP12 MMP3 MMP9 MRPS2 MRPS30 MSLN MSMO1 MTRR MYO6 NAB1 NDNF NEBL
NEFH NGRN NIT1 NMU NNMT NOAZFP NOTCH1 NQO2 NR1H2 NR3C1 NR4A1 NR4A2 NUP58 P3H2 PDZK1IP1 PDZRN3 PFKM PHLDA2 PI3 PLCB3 PLS1 PLXNC1 PRC1 PRG2 PSIP1
PTGS2 RAD23B RANBP2 RAPGEF2 RASIP1 RGCC RRP8 RTN2 RUFY3 RUNX3 S100A12 S100A7 S100A9 SC5D SCD SCEL SCGB1D2 SCGB2A1 SEC24A SELENBP1 SEMA4D SERPINB4 SERPINE2 SERTAD2 SFRP4
SGK1 SH3YL1 SIK1 SLC1A1 SLC1A3 SLC22A4 SLC30A1 SLC33A1 SLC39A8 SLC47A1 SLPI SMPDL3A SOCS1 SOD2 SORD SORL1 SPON1 SPRR2B SQLE SRD5A1 STAM STAP1 STAR STON1 TARP
TFDP2 TFR2 TIMM17A TM2D3 TMPRSS2 TMSB15A TPD52L1 TRAF5 TUBB6 TUFT1 TXNDC9 VCAM1 VEGFA VLDLR WNT5A ZC3H12A ZDHHC11 ZEB1 ZMYM2

Gene set: ARG-CSC-26
